Gene list: TGFA-MCF10A
Species: Homo sapiens
Database: Enrichr library LINCS L1000 Ligand Perturbations
Set type: genes differentially expressed after treatment with a ligand
Resource: https://clue.io/

Up-regulated or higher (160):
TAC1, PRDX4, SIPA1L1, TASOR2, ODC1, DHFR, SERPINE2, CIT, ZIC1, CDC25A, KRT6B, S100A2, NCAPG2, SUV39H1, HSPA8, RNASEH2A, KRT16, TDO2, FOSL1, KRT6A, DDX3Y, HJURP, SCD, PGC, MCAM,
QDPR, COPS7A, FEN1, HMGB2, MT1E, SLC6A14, DUSP6, PLK4, OSBPL8, CADM1, EIF1AY, PPIC, MAN1A1, TK1, SPRR1A, HOMER1, SRSF7, MCM10, MELK, RRM2, EMG1, TUBB4B, CXCL8, MCM4, PBK,
ELK3, CENPF, RFC5, PUS7, MAD2L1, CENPN, RFC3, CCNB2, ATP8A1, SFRP1, UBE2S, USP7, PIMREG, BIRC5, CDKN3, PHGDH, CCNA2, TNFRSF11B, POLE2, ABCE1, IER3, NCAPG, GNAS, DTL, POLD2,
CDC6, ASPM, RPA3, FKBP14, ETV1, SMC2, TMEM97, TIMELESS, H4C3, DLGAP5, TEX10, EGR1, MCM2, ITGB1BP1, EGR3, VSNL1, RGS4, CSE1L, TTK, LIPG, KDM5D, FKBP11, PLK1, DLX2, GET1,
PIH1D1, CKAP4, DLC1, NUSAP1, NCAPH, TRIP13, KIF20A, TNC, WIF1, PCLAF, AMD1, GPM6A, CD44, CD24, TUBB, KIF14, OSBPL3, DHRS2, GABBR2, KIF2C, PHLDA1, EXO1, TOP2A, ASF1B, S100A7,
CDCA3, ZWILCH, COQ8A, ATAD2, TACC3, BRCA1, PARP2, RAD51C, CENPA, MAPK13, CDK1, FABP5, FOXM1, EZH2, EGR4, CENPE, VRK1, PPP3CA, HSP90AA1, LOX, EGR2, MSX1, NT5DC2, UAP1, RPP38,
TPX2, LSM4, ANP32E, CD59, ENO1, NUDT1, ELF5, CENPU, PTTG1, NME1

Down-regulated or lower (165):
ABCG2, ACKR3, ADA, ADGRA2, ADIRF, ADM, AHNAK2, AKR1B10, ALDH1A1, ALDH2, ANKRD10, APOD, ATF3, BCL6, BIRC3, BLVRB, BTG1, C3, CA12, CEACAM5, CEBPA, CES1, CFB, CFD, CILP,
CLU, CNN1, COL8A2, CRIP1, CTBP2, CTSA, CYBB, DCHS1, DDX17, DEPP1, DNAJB2, EFNA1, EHD2, ELF1, EPHX1, EPHX2, EPS8L2, EZR, FADS1, FBLN1, FCGBP, FGB, FGG, FOLR1, FTH1,
FXYD2, FXYD6, GAA, GABARAPL1, GAS6, GATA3, GBP2, GCNT3, GPRC5B, GPX2, GPX4, GRB7, GSDMB, GSN, GSTA1, GULP1, H2AC6, HEBP1, HSPA6, HSPB8, IGFBP6, IL18, IL32, IRAG2, JAG2,
JCAD, KLHL24, LGALS2, MATN2, METRN, MGLL, MID1, MSMB, MTMR11, MUC1, MVP, MXRA5, MYOF, NCAM1, NDRG1, NFE2L1, NKX3-1, NLRP2, NUPR1, OLFML2A, P2RX4, P3H2, PACSIN2, PBLD, PBX1,
PDCD4, PDGFD, PDZK1, PDZK1IP1, PIK3C2B, PIK3IP1, PIR, PLAAT3, PLAAT4, PLXNB2, PRUNE2, PTGIS, PYCARD, RAB4A, RARRES1, RBM47, RCBTB2, RIOK3, RNF19B, RRAGC, RRAGD, RTN2, SCNN1A, SCPEP1, SCUBE2,
SFN, SGCE, SIK1, SLC22A5, SLC67A1, SLC7A7, SNX7, SOX4, SPATA20, SPINT1, SPINT2, ST6GALNAC2, STOM, STS, STXBP2, SULF1, SULT1A1, SULT1A2, SUPV3L1, SYNPO, TCIRG1, TFPI2, TGFB2, TNFAIP2, TNFSF10,
TNNT1, TNPO1, TNS1, TPM2, TSC22D3, TTC39A, TXNRD1, UCHL1, USP3, VAMP8, VAT1, XIST, YPEL5, ZNF423, ZSCAN18
